Triamcinolone_SW 1271
Homo sapiens, Harmonizome dataset Tahoe Therapeutics Tahoe 100M Perturbation Atlas

Triamcinolone perturbation in SW 1271 cell line (Tahoe Therapeutics)

Set type: drug perturbation
Association: gene-drug perturbation associations by differential expression of gene following drug perturbation
Measurement: gene expression by RNA-seq

Increased expression (100):
- CEP250 (centrosomal protein 250)
- P4HA1 (prolyl 4-hydroxylase subunit alpha 1)
- MYH9 (myosin heavy chain 9)
- RBM39 (RNA binding motif protein 39)
- SMYD3 (SET and MYND domain containing 3)
- SQSTM1 (sequestosome 1)
- SPTAN1 (spectrin alpha, non-erythrocytic 1)
- YAP1 (Yes1 associated transcriptional regulator)
- FUS (FUS DNA/RNA binding protein)
- TNIP1 (TNFAIP3 interacting protein 1)
- TAF1D (TATA-box binding protein associated factor, RNA polymerase I subunit D)
- HNRNPU (heterogeneous nuclear ribonucleoprotein U)
- ZNF638 (zinc finger protein 638)
- NUMA1 (nuclear mitotic apparatus protein 1)
- MBNL1 (muscleblind like splicing regulator 1)
- ZMYND8 (zinc finger MYND-type containing 8)
- PPP6R3 (protein phosphatase 6 regulatory subunit 3)
- NAMPT (nicotinamide phosphoribosyltransferase)
- EEF2 (eukaryotic translation elongation factor 2)
- IGF2 (insulin like growth factor 2)
- FMNL2 (formin like 2)
- DDX5 (DEAD-box helicase 5)
- PLEC (plectin)
- MAP4K4 (mitogen-activated protein kinase kinase kinase kinase 4)
- FAM13A (family with sequence similarity 13 member A)
- ERGIC1 (endoplasmic reticulum-golgi intermediate compartment 1)
- AKAP12 (A-kinase anchoring protein 12)
- ABL2 (ABL proto-oncogene 2, non-receptor tyrosine kinase)
- WWOX (WW domain containing oxidoreductase)
- ANXA1 (annexin A1)
- HELZ (helicase with zinc finger)
- ZC3HAV1 (zinc finger CCCH-type containing, antiviral 1)
- HNRNPH1 (heterogeneous nuclear ribonucleoprotein H1)
- GPHN (gephyrin)
- HIVEP2 (HIVEP zinc finger 2)
- DSCAM (DS cell adhesion molecule)
- POLR2A (RNA polymerase II subunit A)
- APLP2 (amyloid beta precursor like protein 2)
- SF3B1 (splicing factor 3b subunit 1)
- CRIM1 (cysteine rich transmembrane BMP regulator 1)
- FAF1 (Fas associated factor 1)
- MAP2K1 (mitogen-activated protein kinase kinase 1)
- AKAP10 (A-kinase anchoring protein 10)
- UBR4 (ubiquitin protein ligase E3 component n-recognin 4)
- DYNC1H1 (dynein cytoplasmic 1 heavy chain 1)
- TRAM2 (translocation associated membrane protein 2)
- BAZ1A (bromodomain adjacent to zinc finger domain 1A)
- TASOR2 (transcription activation suppressor family member 2)
- OGA (O-GlcNAcase)
- TNKS (tankyrase)
- PER1 (period circadian regulator 1)
- NONO (non-POU domain containing octamer binding)
- IMMP2L (inner mitochondrial membrane peptidase subunit 2)
- MON2 (MON2 regulator of endosome-to-Golgi trafficking)
- FLNA (filamin A)
- RAB5A (RAB5A, member RAS oncogene family)
- XRN1 (5'-3' exoribonuclease 1)
- LDLRAD3 (low density lipoprotein receptor class A domain containing 3)
- RPS12 (ribosomal protein S12)
- INTS6 (integrator complex subunit 6)
- MFGE8 (milk fat globule EGF and factor V/VIII domain containing)
- FNDC3A (fibronectin type III domain containing 3A)
- SOD2 (superoxide dismutase 2)
- ABCA5 (ATP binding cassette subfamily A member 5)
- TPST1 (tyrosylprotein sulfotransferase 1)
- KDM4B (lysine demethylase 4B)
- ARHGEF12 (Rho guanine nucleotide exchange factor 12)
- PCCA (propionyl-CoA carboxylase subunit alpha)
- MED13 (mediator complex subunit 13)
- RNF216 (ring finger protein 216)
- SETD5 (SET domain containing 5)
- LHFPL6 (LHFPL tetraspan subfamily member 6)
- FRYL (FRY like transcription coactivator)
- CCND3 (cyclin D3)
- CANX (calnexin)
- PPP2R5E (protein phosphatase 2 regulatory subunit B'epsilon)
- KMT2D (lysine methyltransferase 2D)
- HIPK2 (homeodomain interacting protein kinase 2)
- HSPA8 (heat shock protein family A (Hsp70) member 8)
- MSI2 (musashi RNA binding protein 2)
- RRM2 (ribonucleotide reductase regulatory subunit M2)
- NCAPD2 (non-SMC condensin I complex subunit D2)
- SRRM2 (serine/arginine repetitive matrix 2)
- RBMX (RNA binding motif protein X-linked)
- IGF2BP2 (insulin like growth factor 2 mRNA binding protein 2)
- PABPC1 (poly(A) binding protein cytoplasmic 1)
- ARID1A (AT-rich interaction domain 1A)
- MARCHF6 (membrane associated ring-CH-type finger 6)
- PRELID2 (PRELI domain containing 2)
- FUBP1 (far upstream element binding protein 1)
- TNFAIP3 (TNF alpha induced protein 3)
- CPNE1 (copine 1)
- ANKRD17 (ankyrin repeat domain 17)
- FN1 (fibronectin 1)
- RPS23 (ribosomal protein S23)
- EIF4B (eukaryotic translation initiation factor 4B)
- TOP1 (DNA topoisomerase I)
- ADM (adrenomedullin)
- TAF1 (TATA-box binding protein associated factor 1)
- MATR3 (matrin 3)

Decreased expression (100):
- GAPDH (glyceraldehyde-3-phosphate dehydrogenase)
- VIM (vimentin)
- TMSB10 (thymosin beta 10)
- CD44 (CD44 molecule (IN blood group))
- UACA (uveal autoantigen with coiled-coil domains and ankyrin repeats)
- SLC38A2 (solute carrier family 38 member 2)
- IGFBP3 (insulin like growth factor binding protein 3)
- OSMR (oncostatin M receptor)
- ATXN1 (ataxin 1)
- NEDD4 (NEDD4 E3 ubiquitin protein ligase)
- ERO1A (endoplasmic reticulum oxidoreductase 1 alpha)
- RAI14 (retinoic acid induced 14)
- TM4SF1 (transmembrane 4 L six family member 1)
- THSD4 (thrombospondin type 1 domain containing 4)
- PHLDB2 (pleckstrin homology like domain family B member 2)
- SDC4 (syndecan 4)
- MAP1B (microtubule associated protein 1B)
- NGLY1 (N-glycanase 1)
- ASAP1 (ArfGAP with SH3 domain, ankyrin repeat and PH domain 1)
- HSPA5 (heat shock protein family A (Hsp70) member 5)
- TXNIP (thioredoxin interacting protein)
- ASPH (aspartate beta-hydroxylase)
- ZBTB20 (zinc finger and BTB domain containing 20)
- POTEF (POTE ankyrin domain family member F)
- HSP90B1 (heat shock protein 90 beta family member 1)
- ERRFI1 (ERBB receptor feedback inhibitor 1)
- SEMA3C (semaphorin 3C)
- ATP2B1 (ATPase plasma membrane Ca2+ transporting 1)
- PMEPA1 (prostate transmembrane protein, androgen induced 1)
- ZNF292 (zinc finger protein 292)
- KCNMA1 (potassium calcium-activated channel subfamily M alpha 1)
- BIRC6 (baculoviral IAP repeat containing 6)
- PCNX4 (pecanex 4)
- HERC4 (HECT and RLD domain containing E3 ubiquitin protein ligase 4)
- CELF1 (CUGBP Elav-like family member 1)
- CALM1 (calmodulin 1)
- ATG7 (autophagy related 7)
- RTN4 (reticulon 4)
- SCD (stearoyl-CoA desaturase)
- PALM2AKAP2 (PALM2 and AKAP2 fusion)
- IQGAP1 (IQ motif containing GTPase activating protein 1)
- COG6 (component of oligomeric golgi complex 6)
- ITPRID2 (ITPR interacting domain containing 2)
- TANC2 (tetratricopeptide repeat, ankyrin repeat and coiled-coil containing 2)
- PTMA (prothymosin alpha)
- PHLDA1 (pleckstrin homology like domain family A member 1)
- HJURP (Holliday junction recognition protein)
- ERC2 (ELKS/RAB6-interacting/CAST family member 2)
- PRR16 (proline rich 16)
- MTHFD1L (methylenetetrahydrofolate dehydrogenase (NADP+ dependent) 1 like)
- NAV2 (neuron navigator 2)
- PRSS23 (serine protease 23)
- CRK (CRK proto-oncogene, adaptor protein)
- PCED1B (PC-esterase domain containing 1B)
- ENO2 (enolase 2)
- SH3KBP1 (SH3 domain containing kinase binding protein 1)
- PTPN12 (protein tyrosine phosphatase non-receptor type 12)
- ECT2 (epithelial cell transforming 2)
- TIMP1 (TIMP metallopeptidase inhibitor 1)
- PODXL (podocalyxin like)
- PGK1 (phosphoglycerate kinase 1)
- SEMA4B (semaphorin 4B)
- UBE2E2 (ubiquitin conjugating enzyme E2 E2)
- BSG (basigin (Ok blood group))
- PIAS1 (protein inhibitor of activated STAT 1)
- THBS1 (thrombospondin 1)
- RIN2 (Ras and Rab interactor 2)
- TMEM158 (transmembrane protein 158)
- MAPKAP1 (MAPK associated protein 1)
- RSF1 (remodeling and spacing factor 1)
- APBB2 (amyloid beta precursor protein binding family B member 2)
- LGALS1 (galectin 1)
- ACTG1 (actin gamma 1)
- SLC25A37 (solute carrier family 25 member 37)
- PMAIP1 (phorbol-12-myristate-13-acetate-induced protein 1)
- CLIP1 (CAP-Gly domain containing linker protein 1)
- CD55 (CD55 molecule (Cromer blood group))
- SLCO4A1 (solute carrier organic anion transporter family member 4A1)
- CDCP1 (CUB domain containing protein 1)
- PBX3 (PBX homeobox 3)
- DYNLRB1 (dynein light chain roadblock-type 1)
- LAMB1 (laminin subunit beta 1)
- SLC4A7 (solute carrier family 4 member 7)
- AHNAK (AHNAK nucleoprotein)
- FLNB (filamin B)
- NR4A3 (nuclear receptor subfamily 4 group A member 3)
- ARPC2 (actin related protein 2/3 complex subunit 2)
- GSK3B (glycogen synthase kinase 3 beta)
- VCL (vinculin)
- LRRC49 (leucine rich repeat containing 49)
- SEPTIN10 (septin 10)
- LMNA (lamin A/C)
- GNPDA1 (glucosamine-6-phosphate deaminase 1)
- RPL31 (ribosomal protein L31)
- FTH1 (ferritin heavy chain 1)
- ARHGAP18 (Rho GTPase activating protein 18)
- NFKBIZ (NFKB inhibitor zeta)
- DYNC1LI2 (dynein cytoplasmic 1 light intermediate chain 2)
- TPM4 (tropomyosin 4)
- SLC35F3 (solute carrier family 35 member F3)
